PBDC1
Homo sapiens, CM4AI KOLF21J CRISPRi Gene Perturbation Atlas, Harmonizome

Up-regulated genes (249):
ABI3, ACAA2, ACTA2, ADCY4, ADORA1, AFF2, AMH, ANAPC2, ANKRD53, ANKRD61, ANO3, APLN, ARHGEF33, ARHGEF9, ARMCX6, ASB9, ATP2C1, B3GNT9, BDP1, BEND3, BPIFC, BRINP2, C11orf42, C1orf105, C1QTNF7,
C3, CABP7, CACNA2D3, CACNG2, CASS4, CATSPERG, CCDC60, CCDC7, CD151, CD226, CDCA4, CDH15, CDX4, CFP, CIART, CIITA, CLCN3, CLIC2, CNGB1, COL8A1, COL9A2, COX4I2, CPLANE2, CPLX4, CYP27B1,
CYP4B1, CYSRT1, DAW1, DBX2, DCAF4L1, DDX21, DNAI2, DPPA3, DQX1, DRC1, DSCAML1, EBF1, EBF4, EDN3, EDNRA, ELMOD1, ENTREP2, ERVV-2, EZHIP, F2, F2RL1, FAM167A, FAM234A, FASTKD5, FBLN7,
FBXO39, FBXO48, FCN3, FGD4, FGF6, FIP1L1, FKBPL, FNDC9, FSD2, FZD1, GABRG1, GALR3, GDNF, GFI1B, GLB1, GLIPR1L2, GLUD2, GOLGA8N, GPR179, GREP1, GRK1, GUCD1, H3C13, H4C11, H4C14,
HGD, HNRNPM, HP1BP3, HRC, HS3ST6, HSD17B1, HTR3E, HTR6, ICA1L, ICAM5, IGSF1, IL16, IL17RA, IL31RA, ILDR2, ISL2, JHY, KCNG2, KLK14, KLK2, LAIR1, LASP1, LCA5L, LIG4, LOC122455342,
LOC124906010, LRRC36, LRRC63, LRRN4CL, LSMEM1, LZIC, MAMSTR, MANSC4, MAOB, MC1R, MDGA1, MEIS1, MEP1B, MID2, MPIG6B, MPZ, MYL3, MYLK4, MYOT, NEURL1, NMBR, NMUR1, NOD2, NOL3, NPIPB15,
NPIPB7, NR4A3, NSMCE2, NUDT17, OLFML1, OR2A5, OR4D1, P2RY8, PCNX4, PDCD1, PDE6A, PEAR1, PHF12, PIAS4, PIH1D2, PKD1L1, PLK5, POFUT4, POPDC2, PPP1CA, PPP2R5A, PRR16, PRRT4, PTGFR, RAB11B,
RASGRP3, RBM19, RGPD8, RHEX, RIIAD1, RNASE1, RNF17, RNF224, S100Z, SCN7A, SCRT2, SCT, SEMA7A, SERPINE3, SGMS2, SGPL1, SH3GLB2, SHANK1, SLC13A5, SLC16A11, SLC18A3, SLC22A4, SLC25A20, SLC2A2, SLC36A2,
SLC5A2, SLCO1C1, SMIM24, SMPDL3A, SOX30, SP4, SPAG6, SPATS1, SPDYE2B, STARD6, STON1, SYT16, TAF1L, TCP11L1, TEX2, TLE6, TMEM17, TMEM176A, TMEM196, TMEM81, TMPRSS6, TNFRSF13C, TRAPPC10, TRAPPC2, TRPC6,
TSNARE1, TSSK3, TUBA4B, TUBB2A, TULP2, UBE2QL1, ULBP1, UPB1, UPF3A, UPK1A, VSIG1, WDR7, WFDC6, XKR6, XPO7, ZFP69B, ZGLP1, ZNF189, ZNF396, ZNF441, ZNF514, ZNF597, ZNF718, ZPBP
